# Cell-essential genes in MLL/AF9 Cas9

Organism: Mus musculus
Source: BioGRID ORCS
Library: GECKO v2 (mouse) (CRISPRn, knockout, Cas9)
Format: Pool, negative selection
Genes scored: 1714
Analysis: MaGeCK
Study: Yamauchi T (2018), PMID 29478914

authors reported genes that met a cut-off of FDR<0.25 as determined my Mageck

Hits (1714):
Vmn1r163, Vmn1r259, Vmn1r155, Gm10147, Mir466b-2, Vmn1r260, Acsl4, Mup19, Gm6710, Tsr2, Zfp970, Gm3317, Cox11, Gm14288, Rfc5, Dad1, Pmvk, Ppp1r8, Rps23, Ube3d, Timeless, Arid4a, Gabpb1, Btbd35f15, Hypk,
Vmn2r44, Pmf1, Atg12, Gm20854, Tuba1c, 668030, Erh, Tsc2, Fau, Fntb, Cenpa, Psmd4, Ss18, Vps33a, Tubb5, Rpl4, Pramel42, Slc3a2, Rpa1, Cyc1, Sdad1, Rpl28, Cxxc1, Rpl14, Ankrd40,
Hsd17b10, Pfdn5, Rcl1, Trappc1, Dkc1, Ube2m, Naa35, Mir682, Srrd, Atad3a, Ttf1, Gm10220, Gm20806, Defa35, Zfp971, Gm20878, Actl6a, Guk1, Gemin6, Mrpl4, Rpl35a, Top2a, Mir466d, Tardbp, Ddost,
Pold2, Kti12, Pelp1, Slc33a1, Tbcd, Lsg1, Rpl13, Etnk1, Gm5458, Seh1l, Brd9, Nrf1, Rps10, Gm5796, Mcmbp, Gm16451, Nip7, Uspl1, H2ac24, Nvl, Gtpbp4, Rhox2h, Ap2s1, Lsm8, Slc25a22,
Potefam3e, Adsl, Huwe1, Sf3a3, Ints13, Gtf2h2, Gnl2, Dicer1, Rps12, Ddx55, Atf4, Vmn1r258, Dync1h1, Twnk, H3c6, Fli1, Vmn1r37, Eif1ad7, Ugt1a1, Rpl7a, Iars2, Pgd, Ppig, Vmn1r132, Thoc2,
Tmx2, Oip5, Snap23, Rpp14, Strap, Ppp2r1a, Cstf1, Rps15a, Bub1b, Trmt5, Pramel39-ps, Usp7, Lrr1, Gtf2b, Rps25, Nedd8, Irf2, Pramel48, Eif4a3, Prmt5, Rpa3, Gars1, Wdr75, Ipo13, Sdhaf2,
Chmp6, Sp140l1, Mir680-2, Pyroxd1, Pcna, Ankle2, Wdr48, Vmn1r121, Ciao2b, Kat8, Qrsl1, Pdcd7, Bcl2a1a, Polr3e, Tsg101, Aldoa, Lyrm4, Mir3470a, Gm9758, Psmb4, Tomm40, Ltv1, Nae1, Pabpc1, D8Ertd738e,
Rpp21, Ipo7, Uhrf1, Cnep1r1, Rad51d, Ncbp2, Gatb, Rbm28, Sdhb, Smarcb1, Gemin7, Rrm1, Xpo5, Dynlrb1, Wdr5, Ints4, Rnaseh1, Grwd1, Ireb2, Zfp207, Ftsj3, Rfc2, Supv3l1, Mrps34, Qki,
Dbr1, H3c15, Tbcb, Gm20867, Anapc10, Vmn2r41, Mcm7, Pdcd11, Mlst8, Zfp830, Dhx35, Spi1, Mir669c, Kpnb1, Rpl10, Smc5, Uqcrb, Srp9, Kras, Naca, Cct4, Eif3g, Lin54, Cdin1, Ssbp1,
Mogs, Slx, Taf1c, Lsm7, Taf2, Yy1, Mir466l, Vmn1r240, Lsm4, Tango6, Prdm15, Gtf2h3, Zfp217, Pnpt1, Prpf40a, Prkaa1, Fars2, Vma12, Dclre1b, Mdn1, Actb, Nudcd3, Mis18a, Ncor1, Hus1,
Eprs1, Mad2l2, Gmeb2, Ppan, Smg6, Eif1ad, Pabpc4, Selenoi, Leng8, Wdr20, Ufm1, Nr2c2ap, D830030K20Rik, Aurka, Rpl6, Uso1, Supt6, Rps13, Uba6, Tubg1, Vps25, Dld, Ears2, Mrpl22, Smg5,
Mthfd1, Tbce, Pira7, Zzz3, Nop58, Vmn1r160, Ywhaz, Wdr33, Eif1ad19, Polr1h, Ppp4c, Ufl1, Mir1970, Stk11, Snrpe, Top3a, Ube2i, Ddx20, Rnps1, Toe1, Rgp1, Thoc1, Ilf2, Tuba1b, Snu13,
Hsd17b12, Atp6v0c, Thoc7, Naa20, Pes1, Srsf1, Pi4kb, Tubgcp4, Ube2l3, Defa3, Dpagt1, Ncaph, Hspa5, Gtf2a1, Gnl1, Nubp2, Mars1, Cenpl, Mup12, Psmd8, Birc6, Metap1, Pi4ka, Rrp36, Gm2012,
Smc4, Gpn2, Ipo11, Eed, Mir669a-2, Wsb2, Polrmt, Ppcs, Nup205, Alg11, Rpl24, Ggps1, Arf1, Uros, Rack1, Rps27a, Tcof1, Usp39, Htatsf1, Ncapg2, Vmn2r38, Kdsr, Dpy30, Nsun5, Vmn2r49,
Ing5, Rps28, Dhdds, Dido1, Yars1, Sacm1l, Snrpf, Mir1954, Capzb, Rps3a1, Kansl1, Nutf2, Cdc16, Trappc11, Eif3f, Got2, Cs, Rpl13a, Metap2, Cdipt, Atg5, Mrpl52, Gtf3c4, Gm16367, Rpl23a,
Nipbl, Gm20809, Timm29, Alyreffm9, Nprl3, Nol11, Paics, Cycs, Fsaf1, Btbd35f17, Isca1, Rer1, Impdh2, Nsmce1, Pdcd10, G6pdx, Ube4b, Dnaja3, Mroh2a, Tuba1a, Ruvbl2, Brca2, Rpl36al, Umps, Zcchc9,
Dnajc17, Rad50, Rbx1, Polr1f, Atp6v1e1, Znhit1, Cops4, Tsen2, Nelfa, Lsm11, Rps6, Med29, Wars1, Kdm8, Rrn3, Vmn2r47, Thoc3, Psma1, Pcgf1, Ahcy, Znhit2, Myh9, Prmt1, Gm5795, Smarca4,
Znhit6, Pot1a, Vmn1r100, Mybbp1a, Pak1ip1, Malsu1, Mcm6, Vmn1r131, Cep152, Lin52, Lsm2, Lage3, Timm13, Tcp10b, Cops3, Crnkl1, Ints14, Dtymk, Lamtor1, Cenpe, Orc3, Ints7, Ciao1, Mrto4, Sod1,
Mir680-3, Chaf1b, Zfp991, Med19, Rmp64, Nemf, Copz1, Ddx5, Orc4, Polr2h, Vmn2r43, Ctu2, Atpaf2, Cope, Hemk2, Nhp2, Try4, Fbxo5, Zfp781b, Dnm2, Prb1b, Gm20738, Mir425, Atxn10, Aars2,
Mir8117, Mad2l1bp, Actr2, Ppwd1, Ap3m1, Nrbp1, Esf1, Adat3, Npat, Cct8, 9030624G23Rik, Copa, Urb1, Mcm5, Rfc3, Ppie, Scgb2b2, Hnrnpa1, Sltm, Pop1, Ugt1a6a, Gm5622, Thoc5, Krr1, Commd3,
Heatr1, Rpl8, Pnisr, Rplp2, Taf6l, Vps45, Dis3, Wrap53, Nampt, Polr3c, Nrdc, Sp110, Pim1, Mgat1, Uba1, Ciao3, Alyref, Exoc3, Txnl4a, Utp15, Bud31, Ipo9, Gak, Ciapin1, Rce1,
Mir1943, Mir7073, Taf13, Prkcsh, Vps29, Carnmt1, Dut, Gm3411, Afg2a, Coasy, Polr3a, Psma3, Cbfb, Nsmce2, Wdr12, Polr2g, Parn, Brpf1, Actr3, Mak16, Sys1, Ccnk, Mphosph6, Ercc2, Ncbp1,
Ccdc47, Luc7l3, Ccdc93, Fdxr, Magoh, Gemin5, Polr1b, Tsen54, Gm20736, Tkt, Spdl1, Hnrnpl, Uba52, Cpox, Trim28, Eno1, Cct3, Rad17, Hira, Eif2b3, Tyms, Mif, Zpr1, Tsr1, Atp6v0e,
Cenpm, Cnot3, Lars1, Rpl35, Psma5, Mir467a-4, Slc35a1, Prorp, Dcps, Rpl15, Ncln, Mrpl13, Cep120, Rpl36a, Tpt1, Rpl34-ps1, Srsf3, Gtf3a, Pdcd2l, Tpi1, Nars2, Atp5f1b, Eif3j1, Mtmr9, Rpl26,
Tomm22, Utp20, Mms19, Gmps, Brix1, Polr3b, Rabggtb, Ubl5b, Ugp2, Eny2, Xab2, Rad21, Eif3h, Mrpl41, Meaf6, Tufm, Oxa1l, Gtf3c5, Rbm25, Tiprl, Atp5f1a, Psmb1, Zscan4d, Fnip1, Taf1d,
Espl1, Rpusd4, Triap1, Il3ra, Rheb, Pcyt1a, Hars2, Mbtps2, Gatc, Grpel1, Znhit3, Psmd2, Csprs, Sumo1, Npm1, Tubgcp3, Bms1, Kmt2d, Vmn2r36, Skic8, Sephs2, Gpkow, Cstf3, Slc10a7, Cand1,
Hnrnpk, Speer4a3, Rps21, Txn1, Gm4724, Sem1, Taf7, Gm10377, Mrpl23, Cul2, Pnkp, Wee1, Timm44, H2bc8, Ly6c1, Ebna1bp2, Ptdss1, Rabggta, Dmap1, Mcph1, Psmd6, Rps24, Ccnd3, Eif2b2, Spc24,
Wbp11, Taf11, Vmn2r45, Rad51c, Ppil2, Dync1i2, Eif6, Nsf, Cdc20, Gon4l, Stx5a, Dlst, Utp11, Smc2, Ddx18, Rps29, Cpsf4, Arglu1, Rmp24, Sec63, Ints10, Uqcrfs1, Trnt1, Vmn1r124, Hmgcr,
Ten1, Vmn1r165, Aqr, Srrm1, Rps18, Pinx1, Elac2, Cct7, Eif2b5, Hspa8, Alg2, Kmt2e, Mcts1, Mllt1, Spin2d, Kdm2a, Gm3383, Cdc45, Aamp, Chmp3, Vmn1r114, Ruvbl1, Rad9a, Nup188, Rngtt,
Mocs3, Brd4, Ndufa13, Rpl30, Rnf40, Tmem147, Ndufs8, Dna2, H2al1b, Jak1, Dcaf7, Klf3, Abce1, Bcl2a1d, Ppm1d, U2af2, Cltc, Ice1, Pdcd5, Gabpa, Pno1, Lsm3, Ddx10, Cept1, Suds3,
Wdr55, Rpl9, Nelfcd, Atp5mf, Polr2d, Etf1, Tmem141, Mms22l, Xpo4, Ybx1, Trappc4, Ctu1, Ttk, Vars1, Kansl2, Napa, Crcp, Wnk1, Nop2, Brca1, Nfs1, Dhx29, Rbm8a, Uqcrc1, Fxn,
Ddx51, Ddx41, Cdkn2aip, Ttc27, Eif4a1, Gm17019, Dctd, Clk3, Dctn6, Washc4, Efr3a, Vmp1, Rps27l, Sptlc2, Zbtb11, Hspe1, Dars1, Vps28, Ascc2, Rpl7, Zfp574, Fis1, Rtcb, Orc5, Eef2,
Golga7, Mdh2, Mrpl14, U2af1, Cox7b, Slc7a1, Snrnp27, Defa38, Trip13, Rbm27, Obox2, Mrpl27, H4c4, Gm20823, Lce3d, H3c10, Snrpd2, Krtap5-1, Atp5pd, Ran, Rhox4g, Msto1, Taf5l, Brd1, Polr2e,
Pfn1, Gnai2, Gmppb, Fbxo42, Bcl2a1b, Btf3, Nsa2, Sumo2, Zfp984, Copb2, Tspyl1, Donson, Sfpq, Glrx3, Zfp592, Krit1, Ing3, Mir6953, Sec61a1, Cenpk, Atp5pb, Mrpl49, Cenpi, Elp2, Sympk,
Pdap1, Kntc1, Elovl1, Use1, Paf1, Rpl31, Eef1g, Nop16, Dhx36, Vmn1r152, Urod, Gcn1, Vps41, Farsa, Ccnq, Ctps1, Pggt1b, Eif2b1, Myb, Ptpa, Pnn, Lars2, H2bc15, Mpdu1, Cops6,
Tatdn2, Tbc1d5, Med13, Gins1, Fcf1, Pfas, Rtf2, Paxip1, Ppil1, Nup35, Sepsecs, Ap3s1, Psmc4, Lamtor2, Lonp1, Rraga, Gtf2h4, Fzr1, Vps54, Ubtf, Stag2, Snrnp40, Eif3d, Eif3e, Vmn1r119,
Ddx39b, Atf7ip, Crls1, E2f4, Rpl36, Trappc8, Dhodh, Iscu, Mdm4, Cox7c, Nup214, Mfap1b, Gnb2, Med17, Kars1, Gm6902, Ccdc12, Odr4, Setd1a, Dnttip2, Shmt1, Cdk1, Phgdh, Ints9, Rpp30,
Eif5, Ndc80, Prkar1a, Hnrnpab, Mir669o, Eif3c, Zfp345, Rbm17, Kdm1a, Wdr18, Med11, Ube2c, Mbtps1, Uba2, Dnaaf5, Vps51, Timm10, Upf1, Ddx1, Rcor1, Pop7, Mir3471-1, Ppp1r12a, Fpgs, Ddx52,
Eif3a, Csnk1a1, Sf3b4, Riok2, Mvd, Rps9, Rtel1, Gnpnat1, Sgf29, Eif2s3x, Rps27rt, Mybl2, Dnaja2, Rars1, Ppa2, Ndufb3, Yrdc, H2ac6, Hspa14, Prpf8, Gart, Srpra, Emc2, Ndufa2, Pabpn1,
Mrps31, Kri1, Rpl17, Sap18, Tnpo3, Bloc1s1, Rtf1, Pik3c3, Mtrex, Smg7, Gse1, Prpf6, Eif1, Mrpl37, Zfp936, Suz12, Wbp4, Vmn1r115, Mrpl34, Wdr3, Rpl37a, Exosc1, Rab9, Tbl1xr1, Stat5b,
H4c11, Ap3d1, Mastl, Gps2, Anapc1, Btbd35f4, Rps8, Upf2, H2-Q9, Spns1, Bod1l, Atp5mg, Nprl2, Lig4, Rrp12, Pgk1, Psmb6, Sde2, Isg20l2, Mir8094, Ythdc1, Rpl7l1, Scgb1b7, Pramel57, Hscb,
Gemin8, Ripk1, Dnlz, Plk4, Rbm5, Rps11, Mvk, Srsf2, Haspin, Ndufb4, Dbpht2, Hmgb1, Tcstv4, Psma4, Ppp4r2, Prpf19, Smn1, Srprb, Alg3, Sdhc, Rps2, Nup43, Banf1, Api5, Taf9,
Ak6, Mrpl44, Mrpl57, Rif1, Pwp2, Xrcc3, Rbmyf6, Dnajc8, Anapc11, Lipt2, Rad51, Mcm3, Cad, Rpa2, Oaz1, Mtif2, Usp5, Ndufv2, Rrp1, Armh3, Copg1, Zscan4f, Ipmk, Tmem165, Pisd,
Gm3402, Plk1, Ahctf1, Sf3a2, Fam32a, Prelid3b, Mfn2, Hnrnpa2b1, Strip1, Smc3, Atr, Hccs, Cdca8, Rps4x, Mir7036, Rbbp4, Rfc4, Rptor, Rps27, Rcc1, Xrn1, Tbca, Chmp5, Rps19, Mrpl55,
Peds1, Elp6, Cops5, Snip1, Aagab, Rpl18a, Rpl5, Fbxw11, Rnasek, Cenpc1, Babam2, Nup50, Polr3k, Fh1, Dars2, Rbbp7, Cenpu, Csnk2b, Cstf2, Dcaf1, Uqcr10, Smc6, Snrnp35, Ubp1, Ppat,
Tti2, Gpn3, Actr10, Esr1, Ssty2, Polr2j, Rrp15, Ptma, Ess2, Utp23, Zmat2, Eef1a1, Srsf5, Septin7, Psmb3, Ss18l2, Hoxa11, Ccdc59, Psmd14, Riok1, Mir6978, Nup93, Cnbp, Men1, Hnrnpa3,
Rnf20, Afg2b, Arl2, H2bc11, Wdr73, Phb1, Snrnp25, Tbcc, Mir3472, Ctcf, Srsf10, Slc35b2, Cct6a, Yae1d1, Slc39a10, Timm23, Slc25a3, Cflar, Dcp2, Med8, Ccl21a, Utp3, Ak2, Vcp, Med25,
Zbtb14, Nsmce4a, Eif2b4, Ncapg, Sf1, Uqcrc2, Iars1, Fignl1, Wdr25, Mir24-2, Mnat1, Thap11, Ndufa3, Nmrk1, Mtg2, Edc4, Tsc1, Atic, Sdhd, Ccdc86, Eif4e, Mars2, Psmc1, Mrpl17, Yju2b,
Keap1, Psma6, Exoc4, Kmt5a, Bccip, Cars2, Vmn1r101, Ehmt1, Tfb1m, Gclc, Commd4, Kansl3, Nudt21, Nploc4, Psmc6, Zfp871, Myl12b, Mtor, Copb1, Dhx9, Mrpl12, Mat2a, Utp4, Rps16, Pgam1,
Rpp25l, Dhfr, Sly, Nup85, Btbd35f1, Gm14625, B3gnt2, Hnrnpa0, Commd2, Mcl1, Terf2, Insig2, Cpsf3, Cd2bp2, Mir191, Coq8b, Arpc4, Prpf39, Dhx15, Ccl19, Gm7609, Fech, Uri1, Zscan4e, Prpf38a,
Mims1, Clta, Sec13, Ear12, Adat2, Numa1, H3c13, Haus7, Vars2, Ppcdc, Rpn2, Nup54, Acin1, Dsn1, Dtl, Phax, Snapc5, Rbm48, Hcfc1, Taf1b, Ppp6c, Setdb1, Tipin, Mrps22, Ttc4,
Mrps14, Ddx49, Khdc1a, Kif11, Pam16, Tecr, Srsf7, Uxt, Rpia, Prkacb, Mrps21, Bcl2l15, Chek1, Speer1m, Atp5f1d, Vma21, Rpl39, Vbp1, Mrpl39, Cenpo, Nedd1, Fdx1, Thap12, Mbip, Brap,
Gtf3c6, Ndufa1, Sgo1, Snrpd3, Gm15114, Snrpg, Vps4b, Nomo1, Ldha, Rrp7a, Dcun1d1, Spast, Tada3, Pomp, Zbtb8os, Ndufb10, Armc10, Etaa1, Emc3, Polr1c, Telo2, Ssu72, Polr1e, Msantd5f10, Cdc123,
Polr2k, Snrpd1, Gpx4, Mcm3ap, Gm20815, Bloc1s3, Vmn2r91, Incenp, Ccdc6, Sec22b, Snupn, Rps7, Xrn2, Mrpl50, Dnm1l, Zranb2, Rpl18, Leng1, Ubap2l, Cox6c, Rbm22, Fkbpl, Pole, Gfer, Bcl2l1,
Flad1, Zfc3h1, Samm50, Pa2g4, Usp16, Dnaaf10, Hspa9, Nxf1, Chd1, Gm10488, Eif3i, Smc1a, H3c7, Hk1, Chmp2a, Rnf31, Tefm, Dpm2, Stil, Lmo2, Apex1, Gm10375, Csnk2a1, Nup42, Pold3,
Mrps9, Slc25a19, H2bc23, Sars1, Mir6954, Aff2, Pdcl3, Nelfb, Nifk, Nsun4, Trappc3, Zwint, Pabpc1l, Nup155, Dolpp1, Cdk9, Wdr46, Nsl1, Sf3b6, Chchd4, Rpl11, Alyreffm13, Stt3b, Nol6, Slc39a7,
Hnrnpu, Zfp407, Aatf, Rprd2, Gm20822, Rpl27a, Shisa7, Nars1, Fdx2, Ndufab1, Usp14, Brd2, Rpf2, Nceh1, Slc2a1, Ubl5, Zfp966, Cul1, Gm4567, Psma2, Lce1h, Cep43, Gnb1l, Tgs1, Traf2,
Srp68, H2bc7, Nat8, Dpm1, Mir297a-4, Dolk, Polr1d, Zbtb7a, Bard1, Jmjd6, Dhx33, Gtf2e2, Cdc73, Nubp1, Syf2, Get3, Ash2l, Lce1a2, Rpl31-ps12, Mapkapk2, Rbm12, Mrps18c, Otub1, Jtb, Nelfe,
Shc1, Farsb, Taf6, Spin2-ps1, Actr6, Szrd1, Mrps10, Cnot4, Osbpl9, Haus6, Caml, Birc5, Uba5, Ugdh, Ssrp1, Med23, Gemin4, Mirlet7e, Polr2b, Rhoa, Rprd1b, Mterf4, Atp6v0b, Brf1, Pop4,
Washc1, Rabif, Tsen34, Rpl32, Bap1, Rpl12, Ly6c2, Cpsf2, Mir8120, Pdxk, Mtr, Xrcc2, Tmem208, Rex2, Polr3h, Pbx2, Mon2, Noc4l, Rbm38, Srbd1, Psmb7, Psmc2, Pbrm1, Knl1, Usp1,
Rragc, Zeb2, Mettl16, Tbl3, H2bc14, Mir1982, Arl1, Mir6927, Rpl10a, Taf8, Pmpcb, Sf3a1, Anapc15, Tox4, Med21, Gbf1, Mta2, Polr2i, Klhdc3, Snrpa1, Dimt1, Sin3a, Rps23rg1, Fam50a, Mrps33,
Smarcc2, Trmt61a, Etfdh, Yars2, Rplp1, Trp53bp2, Rbm19, Psma7, Pira2, Haus3, Sp140, Ccnc, Nat10, Isca2, Gpbp1, Prpf4, Mrpl20, Ambra1, Spcs2, Mir466m, Mrpl10, Prelid1, Mis12, Clp1, Tmem41b,
Usp36, Kif20a, Ssty1, Scgb1b29, Ppp1r10, Supt4a, Cdt1, Cfap20, Lamtor5, Zfp91, Pcyt2, Ogt, Exosc8, Sart1, Nom1, Gm14819, Snf8, AY074887, Tcp1, Ranbp3, Aurkb, Actg1, Kdm2b, Ctr9, Gm15080,
Hgs, Paxbp1, Gfm1, Scap, Nsmaf, Zfp598, Eipr1, Sugt1, Elp1, Sirt6, Speer1h, Las1l, E4f1, Dctn2, Cct2, Atl2, Hspa4, Atrip, Brf2, Tmem209, Rps17, Rplp0, Fip1l1, Cpsf1, Hars1,
Cdc7, Tonsl, Supt16, Pstk, Gm5797, Taf1, Chd4, Kif4, Eftud2, Srp19, Pwp1, Ccnb1, Ndufv1, Vps16, Washc5, Lamtor3, Rbfox2, Marchf5, Ndufaf5, Ube2h, Ccm2, Gins3, Preb, Gtf2f2, Nup160,
Wac, Rab7, Rps15, Ap2m1, Gins4, Ear3, Rsl1d1, Coa7, Dhps, Krt6b, Ippk, Smg9, Commd8, Canx, Tma16, Psmd1, Pgm3, Qars1, Mnt, Ccnt1, Abcb7, Defa39, Mir692-3, Scgb1b3, Smarce1,
Dhrsx, Dctn3, H2az1, Fnta, Jak2, Mir7235, Mrpl46, Ube2d3, Uqcc6, Nol9, Hdac3, Atp1b3, Elp4, Ngdn, Prc1, Pola1, Sbds, Polr1a, Ppia, Creb1, Uck1, Mis18bp1, Ap1m1, Gm14326, Wdr82,
Orc6, Krtap6-5, 5730507C01Rik, Rwdd1, Kcmf1, Gnl3, Mcrs1, Dnajc13, Tbc1d7, Racgap1, Fdft1, Serbp1, Cdk6, Rnpep, Atp6v0d1, Dph6, Gp1bb, Polr3d, Rps3, Ranbp1, Mrps28, Tmem222, Polr2c, Abhd16a, Zfr,
Clns1a, Fundc2, Atp6v1g1, Stat5a, Tfrc, Zfp987, Psmc5, Polr2l, Tmem60, Exosc3, Pars2, Dusp12, Ndufs2, Med20

Cells: MLL/AF9 Cas9 (Acute Myeloid Leukemia Cell Line)
Setup: Timecourse, 16 Days
Phenotype: cell proliferation
